Organism: Homo sapiens
Source: Enrichr library LINCS L1000 Chem Pert
Set type: genes differentially expressed after treatment with a drug or compound
Resource: https://clue.io/

Up-regulated or higher (44):
- CDK10 (cyclin dependent kinase 10)
- CCHCR1 (coiled-coil alpha-helical rod protein 1)
- ECEL1 (endothelin converting enzyme like 1)
- SLC38A7 (solute carrier family 38 member 7)
- HS3ST1 (heparan sulfate-glucosamine 3-sulfotransferase 1)
- C2orf68 (chromosome 2 open reading frame 68)
- MTMR7 (myotubularin related protein 7)
- GHR (growth hormone receptor)
- CRYZ (crystallin zeta)
- LAPTM4A (lysosomal protein transmembrane 4 alpha)
- HADHB (hydroxyacyl-CoA dehydrogenase trifunctional multienzyme complex subunit beta)
- SOX11 (SRY-box transcription factor 11)
- RC3H2 (ring finger and CCCH-type domains 2)
- PLXDC1 (plexin domain containing 1)
- AASS (aminoadipate-semialdehyde synthase)
- REEP4 (receptor accessory protein 4)
- ANAPC5 (anaphase promoting complex subunit 5)
- EMILIN1 (elastin microfibril interfacer 1)
- DUSP4 (dual specificity phosphatase 4)
- AURKA (aurora kinase A)
- EIF4B (eukaryotic translation initiation factor 4B)
- RREB1 (ras responsive element binding protein 1)
- RPA1 (replication protein A1)
- GSDME (gasdermin E)
- HSPH1 (heat shock protein family H (Hsp110) member 1)
- C5 (complement C5)
- DHRS12 (dehydrogenase/reductase 12)
- DNTTIP2 (deoxynucleotidyltransferase terminal interacting protein 2)
- AMOT (angiomotin)
- RFX1 (regulatory factor X1)
- CEP57 (centrosomal protein 57)
- CSNK1G1 (casein kinase 1 gamma 1)
- PKLR (pyruvate kinase L/R)
- PLXNA1 (plexin A1)
- NPEPL1 (aminopeptidase like 1)
- CEP97 (centrosomal protein 97)
- APOE (apolipoprotein E)
- IFNA2 (interferon alpha 2)
- ADCY2 (adenylate cyclase 2)
- SESN1 (sestrin 1)
- AAK1 (AP2 associated kinase 1)
- MELK (maternal embryonic leucine zipper kinase)
- GAL (galanin and GMAP prepropeptide)
- ATP6V0E1 (ATPase H+ transporting V0 subunit e1)

Down-regulated or lower (30):
ADCY9, ADD3, AFF1, ARL2BP, ATP2A3, COL4A3, CTSS, CTSZ, CUL4B, DDX27, DUT, DYRK1B, EGFR, ERN1, FPGS, GAPDH, GOSR1, GPR161, HMOX1, LAMB4, NTRK2, PMS2P5, PPP2R5D, PRKCI, RAP2C,
SEC22B, TP53BP2, YME1L1, ZNF83, ZNF862

Gene set: CPC015 A375 6H-phosphodiesterase v inhibitor ii-10.0
